Set: SLC2A6
Species: Homo sapiens
Database: Harmonizome dataset LINCS L1000 CMAP CRISPR Knockout Consensus Signatures
Description: solute carrier family 2 (facilitated glucose transporter), member 6. Hexose transport into mammalian cells is catalyzed by a family of membrane proteins, including SLC2A6, that contain 12 transmembrane domains and a number of critical conserved residues.[supplied by OMIM, Jul 2002] (NCBI Entrez Gene Database, 11182)
Link: https://ncbi.nlm.nih.gov/gene/11182
Set type: gene perturbation
Association: gene-gene associations by differential expression of gene A following perturbation of gene B
Measurement: gene expression by L1000 assay

Increased expression (249):
RPS4Y1, SRGN, GNAS, CEACAM6, LEPR, SOCS2, CFD, AKR1C2, DPYSL3, CYP2B6, CPS1, CEACAM5, FOXG1, PCP4, GAPDH, INSR, MMP2, HLA-DQA1, SCNN1A, PHACTR2, RELN, SPRY1, ARNT2, KDM5D, TGFBI,
COX7B, COL3A1, CPM, KLK11, EPHX1, AKR1C1, PROM1, CSGALNACT1, SLC30A1, CFH, C1QB, CP, HMGB3, ASCL1, CSNK1E, FGF13, FOXF1, MEST, SKIC8, NFATC3, MAGEA3, INHBB, GPM6B, GARS1, C1QA,
CNOT7, SLC37A4, SRD5A1, AGR2, MGLL, MYO5C, ABCG1, NAT1, LUM, PON2, SETBP1, FOXO4, MBD1, KLF5, BTBD3, SLC25A14, EIF1AY, PLCB1, PLAGL1, RBM47, AKR1B10, SC5D, TCN1, MAN2A1, FUCA1,
OLFM4, ABCA1, LITAF, CD302, DACH1, IDH1, NIT1, MID1, CCL2, PCDH9, ADGRF5, TRAPPC4, SH3BP4, RTN2, PTCH1, RBPMS, ID1, SUB1, MECOM, COBL, GREM1, GCNT3, ANO10, TMPO, AGPAT5,
PLPP2, SERINC5, DCN, ZNF217, FSTL1, FASTKD3, LMO2, NETO2, CARMIL1, CSRP2, CEACAM7, ZBTB38, GNA11, GOLPH3, SSR4, ELF3, AKR1C3, ZBTB35, EPB41L4B, GOLM1, ALDH2, CD53, CYP4B1, EXPH5, DCAF10,
COL1A2, UCP2, COL1A1, GPX2, TMC5, MTUS1, PER2, SLC25A46, TFF3, C1S, PPA2, SLC7A11, PTGES, STAG2, CCL20, MAGT1, CARM1, SELENOP, TENT4A, GOLGA8A, C2CD2, STC1, CPOX, SLC35G2, REEP1,
F13A1, KIF14, AKAP8, FKBP1B, DPP8, THOC2, USP9X, SQLE, MOXD1, ARMCX5, LAPTM4B, P2RY14, HGF, SDC2, KCTD5, TENT5A, BCL3, LRRFIP1, FGFR3, FOXA1, JADE1, GOLGA7, DCHS1, CCL21, G6PD,
ACSL3, ATP2B1, HACD3, TSPAN31, SST, PTGIS, LAMA2, TBC1D9B, COQ2, YWHAB, CXCR4, FBXO34, LBH, CRK, TCIM, UBE2S, BZW1, PRKCB, TGM2, ALDH3A1, HSPA1A, TMEM176B, STK39, PDE4D, TPBG,
DEFB1, KRT81, PFDN4, HLA-DRA, CEACAM1, CCL18, FABP4, GAD1, MAD2L1, CD200, HNMT, LEPROTL1, SCN3A, COL15A1, MOSPD1, GCLC, PYROXD1, HEY1, PTER, MAML1, NR3C1, KMT2A, ITM2A, CPD, ID2,
SRPRA, TSPYL5, DPT, TFPI, NDUFA1, PDE8A, TNFAIP3, MAPK6, MFHAS1, MECP2, ATMIN, TBL1X, UBL3, SIRT1, RTL8C, NXT2, PPP2R5E, LCN2, TOX3, COMT, HSD17B2, ARL4A, TNS3, ANKRD28

Decreased expression (249):
IFI6, XIC, MAFB, SERPINB2, RBM34, TMT1A, CDK14, BHLHE41, THBS1, PPBP, ADM, RSAD2, NEAT1, WT1, IGLL1, AKAP12, IFIT1, PDZK1IP1, SAT1, CDH3, SLC1A1, EEF1A2, CLIC3, IFI44, DNM1L,
HTRA1, ITGB3, CX3CR1, PF4, ABHD6, IFIT3, PRUNE2, UGT2A3, ACOT9, RRS1, HSPA6, GBP1, EXT1, SNCA, PITX3, PDIA3, CD9, AMDHD2, NVL, NUSAP1, LGALS2, H2AC6, GATA2, MMP1, PLAAT3,
CXCL11, TCL1A, LRRC15, MYBL1, NRGN, ASS1, CLC, COL9A3, EMX2, SLC4A4, DUSP6, RAB29, BBOX1, SGCB, ABCC4, MMP11, CHEK2, CRYAB, AEBP1, SCPEP1, ST6GALNAC2, RFTN1, HMOX1, RHOB, RAD23B,
ENPP1, LTA4H, CA2, MRPS16, COQ8A, NDRG1, COL10A1, PDGFA, S100A7, RNF128, NCF1C, RAMP1, IVNS1ABP, MMP3, PPA1, CDK9, CALML5, PPFIBP1, KRT16, MAP7, PSAP, TRIB2, ANXA6, RRP12, AIM2,
CDC20, PRKACB, RNPS1, SERPINA1, OAS3, SNX10, APOBEC3A, IRF7, ARID4A, ATF3, GMPR, TNFAIP6, PEA15, PRPF19, ABLIM1, DNMT3A, SERPINE2, ADAM10, QRSL1, SWAP70, U2AF1, PYGB, MSL1, IDO1, KRT14,
ITGA2B, ZNF395, TREM1, RIGI, ISG15, MAL, KCNJ15, BPHL, RCBTB2, SLC2A6, SERPINA3, IGSF6, IRAG2, IPO7, HPGDS, NPRL2, VNN1, PCLAF, COMP, PKP2, TFEC, CD59, MAST4, VPREB3, MME,
GTF2H3, COG5, EPHA4, LGALS4, HOXC6, SYBU, OCRL, NAGK, UGT2B28, TOMM20, ZIC1, CD1D, KCTD12, DHRS2, TERT, NPEPL1, GPX1, DPP4, PEX2, DDR2, BMP7, CDV3, IGSF1, SOX10, IFIT2,
GDF15, LSR, IFI16, APOL1, CFI, MYCN, NEFM, DDX39A, MX2, STEAP1B, CTSD, HIRA, ALDH1A3, PDZK1, KANK1, UBE2L6, PCSK1N, ESM1, SLCO4C1, HERC6, ARHGAP6, SCO2, KMO, IL1B, C1QTNF3,
HBD, MYH10, ATP6V1H, ENPEP, PTK7, PPIB, ACTA1, TMEM45A, ALDH4A1, BAX, DIRAS2, MS4A1, QTRT1, RMND1, NEDD4, SARS1, TNKS2, PRKAR2B, CDK18, BCL6, FASN, PTN, KIF1C, CD81, OAS2,
RFNG, DDX50, CASP1, ADAM28, SUGCT, ZNF106, RGS4, KLK2, NSG1, CDR1, IL1A, SLC13A1, NADK, CXCL14, ALDH5A1, NME7, MICAL3, ANTXR1, DEPTOR, SULF1, BMPR1B, NPIPB3, NSUN5, PTGER2
